# Dexamethasone-456 uM in DMSO-Rat-Primary rat hepatocytes-1d

Organism: Rattus norvegicus
Source: Enrichr library DrugMatrix
Set type: genes differentially expressed in rat or human cells and tissues after a compound
Resource: https://ntp.niehs.nih.gov/drugmatrix/

Up-regulated or higher (268):
A2m, Aadat, Abcb11, Abcc2, Abhd2, Acaa2, Acly, Acox2, Acsl4, Acss2, Adamtsl4, Adh1c, Adm, Adtrp, Agt, Ahcy, Akr1c14, Aldh3a2, Aldoc, Amfr, Ankrd13c, Apoa1, Apoa2, Apoa5, Arl8b,
Tat, Atp5f1a, Atp5mc1, Atp5mc3, Atp6ap2, Atp6v1h, B3galnt1, Bckdhb, Bkgd, Bnip3l, Bsg, Btg2, C13h1orf115, C18h18orf32, C3, C5l1, C9h2orf69, Canx, Cav1, Ccng1, Cd302, Cdh17, Cdo1, Cebpd, Cfap20,
Cfi, Chmp5, Chpt1, Churc1, Ciao2b, Cidea, Cisd1, Cisd3, Clpx, Cmbl, Cnn3, Coa5, Comt, Copz2, Cp, Cpeb4, Cryab, Csad, Cth, Ctsl, Cyb5a, Cyb5b, Cyp1a1, Cyp1a2, Cyp2c22,
Cyp2f4, Cyp3a23-3a1, Cyp51, Defb1, Depp1, Dgat2, Dhdds, Dlc1, Dnajb9, Dnase2b, Uox, Dpp4, Ebp, Ece1, Echs1, Egln3, Ehd1, Eif2s2, Eif3h, Eif4e, Emc3, Enc1, Enpp3, Esd, Fads1, Fah,
Fam111a, Fam91a1, Fasn, Fdft1, Fetub, Fgb, Fgfr2, Fkbp11, Fkbp5, Fmo3, Ftcd, Gbe1, Gck, Gdf15, Gjb1, Gnmt, Grk5, Gsta2, Hacl1, Hao2, Herpud1, HIAT1, Hmgcr, Hmgcs1, Hmgn1,
Hoga1, HSD3B, Hspa5, Iars1, Ica1, Idi1, Ipo7, Itih3, Itih4, Ivns1abp, Jade1, Kdelr2, Klf15, Pnp, Lcn2, Ldha, Lss, Mal2, Manf, Marchf6, Mat1a, Mdh2, Mgst1, Micos10, Mrpl41,
Mrpl53, Msmo1, Mtch2, Mvd, Mvk, Myo1b, Naxd, Ndufa5, Ndufb5, Nedd4l, Nek7, Nherf1, Nit1, Nop58, Nrbp2, Nsdhl, Nupr1, Optn, Orm1, Os9, Pah, Pcca, Pcsk6, Pfkfb1, Pgap6,
Phb2, Pitpnb, Pkdcc, Plin3, Pmp22, Pmvk, Pnpla2, Pold4, Polg2, Ppcs, Ppp1r3c, Ppp2ca, Psat1, Psma6, Ptpn11, Rab11fip5, Rab5if, Rbis, Rcl1, Rdh16, Reep6, Retreg1, RGD1565157, Rnasek, Rnf8,
Rpl23, Rpl32, Rps17, Rps20, Rps6, Rps8, Sar1b, Sars1, Sc5d, Sdc2, Sdf2l1, Sdf4, Sec23b, Secisbp2l, Selenoi, Serp1, Serpina3n, Sesn1, Shmt2, Siae, Slc25a33, Slc37a4, Slc38a2, Slc38a4, Slc3a2,
Slc4a4, Slc6a13, Smim14, Spcs3, Sqle, Sqor, Srm, Ssr1, Ssr2, Ssr3, Stard10, Stat3, Stk10, Stt3b, Sub1, Sult1a1, Tfrc, Tgm2, Tgoln2, Tmed10, Tmed7, Tmed9, Tmem14c, Tmem150a, Tmem254,
Tmem256, Tmem38b, Tmem97, Tollip, Tprg1l, Tsku, Tst, Ube2g2, Ugt2b15, Upb1, Vegfa, Vim, Wbp1l, Wfdc2, Yars1, Zfp36, Zfp36l2

Down-regulated or lower (332):
Gclc, Arl6ip5, Kcna2, Kpna3, Ostf1, Gldc, Spp2, Ugp2, Apoe, Plbd2, Ca3, Rbbp7, Ephx1, Agrn, Glmp, Hmox1, Rras, Sf3b2, Cideb, Trak2, Myadm, Dcakd, Dhrs1, Slc39a4, Slc22a18,
Golga7, Sh3bgr, St3gal6, Etf1, Cul3, Anxa5, Alad, Arf4, Apoc1, Sypl1, Cxcl9, Avpr1a, Tagln, Nfe2l2, Tpm4, Cpne3, Sft2d2, Psmc1, Cxcl16, Creg1, Anapc5, Myh9, Tjp2, Zfp219, Ninj1,
Trim27, Tm4sf4, Cnppd1, S100a16, Gstp1, Sod1, Pdia3, Manba, Ddx42, Marcksl1, Ppp2cb, Usp5, Eef1g, Bmp1, Pdrg1, Rbp1, Lgals3, Plpp2, Khk, Npc2, Ddx24, Lamp1, Rnls, Prdx1, Plcg1,
Plat, Slc48a1, Gdi2, Pmpca, Reln, Cxxc5, Paics, Prdx4, Cdh1, Bzw1, Gstt3, Cxcl1, Nop53, Hcfc1r1, Selenop, Psme2, Prph, Sert1, Itgb1, Atp1b1, Abi1, Psmc2, Crot, Tmem176a, Mtarc2,
Alb, Hspa8, Pdia5, Pawr, Stmn1, Rhog, Acta1, Mat2b, Psmb7, Tmem223, Hikeshi, Rps19, Ldhal1, Cr1l, Sparc, Babam2, Selenow, RGD1561181, Phlda3, Pgam1, Cnih4, Prkd3, Hprt1, Cpn1, G0s2,
Cxcl11, Mif, Cd1d1, UGT1A6, Psmb9, Cd276, Jun, Mtpn, Sec11a, Btf3, Tent2, Bcap31, Kmt5a, Cstb, C17h6orf62-ps1, Sdcbp, Vtn, Pnrc1, Snw1, Eif3a, Tln1, Tuba1b, Tubb4b, Lamp2, Osgin1,
C9, Ptgr1, Armc10, Fhl2, Gypc, Vps9d1, Serpinb9, Comtd1, Slc40a1, Plaat3, Csrp1, Nsa2, Nedd4, Ybx1, Stap2, Nedd8, Slc25a3, Snrpb, Sptbn1, Rpl6, Ube2z, Stmp1, Akr1a1, Nrep, Arhgap8,
Hsd3b7, Psmb10, Slc12a7, Tceal9, Anp32a, Acta2, Akt1, Pls3, Dio3, Enpep, Zfp36l1, Ppp2r1b, Ttyh3, Tsc22d4, Jtb, Pgrmc1, Ebpl, Irf1, Iftap, Psme1, Adi1, Rpsa, Mfge8, Ube2l6, LOC100910973,
C1qbp, Rnaset2, Carhsp1, Cpb2, Dnpep, Rpl10, Znrf1, Ube2r2, Pttg1ip, Calm2, Tsen34, Flna, Pgk1, Grn, Dstn, Fbxo7, Gadd45a, Psmb3, Timm8a1, Itm2c, Tgif1, Hnrnpa1, Arap1, Tpt1, Rps15,
Adss2, Glul, Cavin3, Psma4, LOC120101643, Serpina3c, Klf6, RGD1564906, Rpl39, Rps3a, Txn1, Cfl1, Fkbp1a, Nipsnap3a, Cnp, Nqo1, Pkp2, Tmem43, Col18a1, Urod, Anpep, Tspan3, Hnrnpm, Ywhah, Jagn1,
Adora3, Akr7a3, LOC100125365, Tsc22d1, Dynll1, Sox4, Tmem50a, Ctsf, Map2k1, Nme3, Selenoh, Raly, Cdc42, Calm3, Vps72, Rnh1, Asgr1, Rack1, Usp3, Pcbp1, Tbce, Eef2, LOC685548, Hp, Acadl,
Copb2, Pacc1, Ilk, Gpat4, Cd63, Tes, Tnfrsf12a, Tubb5, Selenbp1, Psma1, Slc66a3, Nlgn2, Sod2, Copz1, Snrpel1, Skap2, Fam162a, Hsd17b6, Lsr, Tcp1, Alg5, Gclm, Pdlim5, Mrfap1, Rarres2,
Stk38, Prdx2, Gstm1, Gsta3, Adprs, Rps10, Slc22a1, Clu, Serpina10, Ddx6, Lgals3bp, Baat, Tpd52l2, Sae1, Trim28, Tmem205, Ythdf3, Dusp3, Irf7, Rhoc, Wdr1, Tagln2, Id3, Rpl12, Urah, Ldhd,
Slc31a2, Sms, Gpnmb, Camk1, Ugdh, Npm1
